Organism: Homo sapiens
Source: Enrichr library LINCS L1000 Chem Pert
Set type: genes differentially expressed after treatment with a drug or compound
Resource: https://clue.io/

Up-regulated or higher (104):
PIH1D1, KRT31, TBC1D1, CROCC, CHMP4A, ARHGAP35, CCL25, TAF4, XPNPEP1, ZXDB, ARG1, CYP3A43, IGHM, POLR2I, GNG5, SYNGR3, C2CD5, ADCYAP1, SYNRG, HSD17B11, TANC2, ZSWIM1, SNCA, PIP4K2A, ERLIN1,
APOOL, JUN, BBLN, GJB3, PPIA, PTPRF, PPP1R13L, WASHC3, ITPR1, CD163, DYNC2LI1, DLGAP4, ALG8, PCLAF, PPP1R14B, KCNQ2, PROM1, MNAT1, NR4A3, CPD, CEP76, INF2, ZNF451, DRD2, BTF3P11,
HAVCR1, CEBPZ, CTRB2, EXOSC4, TRPM3, NCR1, ADD3, FAM107A, DTNA, DNAH9, LDLRAP1, CSGALNACT2, PPFIBP2, CRY2, KCNK5, ZWINT, TALDO1, ATP6V0E1, MAP4K5, PTPRC, ATF5, PPP1R9A, CRTC3, PHKA1, ATP2A3,
ZNF783, CRELD2, ZNHIT2, PIGF, ZWILCH, KRT4, PRNP, IL6ST, IGF1R, ATN1, GCLC, PIP, ING1, ZSCAN5A, ATP2B1, ADH5, GRID2, IMPDH1, MVB12B, FOXC2, SLC27A3, GYG2, CDHR1, KNG1, CEBPD,
DNAJB4, ADCY2, ITGA7, COPS8

Down-regulated or lower (63):
AIMP2, ALAS1, ALDH4A1, ALDH6A1, ARHGAP33, ATF7IP, ATP5MG, ATP8B4, ATRX, ATXN7L1, BAHD1, BCAN, BCAR3, BCAT1, BFAR, C6orf62, CCDC33, CCDC40, CCND3, CDK10, CEP57, CHPF2, CIB2, CNOT4, CYP1A2,
DCPS, DENR, DHRS2, DNAH3, DRAM1, DYNC2LI1, DYNLL1, ECEL1, EGFR, EHD1, ERG, FKBP1A, FKBP4, FXYD7, FZD7, GABRR2, GRTP1, H2AC11, HBB, HCG4B, HCN2, HLA-DMA, HLA-DRA, HLA-DRB6, HNRNPH2,
HTATSF1, MARCKS, OXCT1, PPIG, RAB31, RRAGA, SEC61A2, SNTB2, STAT5B, YRDC, ZNF821, ZNF862, ZNF91

Set: CPC006 H1299 6H-lonidamine-177.600006104
